Set: Pimitespib_HepG2/C3A
Species: Homo sapiens
Database: Harmonizome dataset Tahoe Therapeutics Tahoe 100M Perturbation Atlas
Description: Pimitespib perturbation in HepG2/C3A cell line (Tahoe Therapeutics)
Set type: drug perturbation
Association: gene-drug perturbation associations by differential expression of gene following drug perturbation
Measurement: gene expression by RNA-seq

Increased expression (100):
AKAP12, SVIL, PLOD2, GPC6, ITGA2, SERPINA1, DST, FRMD5, HIVEP2, DCBLD2, MAML2, KYNU, GBE1, RERE, IGFBP1, EHBP1, ATXN1, ANKRD1, FAM107B, MAGI2, SPATS2L, ITGB1, PDLIM5, PLCB1, PITPNC1,
TRIO, SAMD4A, PAWR, P4HA1, HSP90AB1, FMNL2, GMDS, SRGAP1, GRB10, ASPH, FAT1, CRIM1, IMMP2L, ACTR3, HSP90AA1, ZBTB20, TBC1D8, LIMS1, ASAP2, DSPP, DOCK4, RAD51B, GK, LPP, APLP2,
CNKSR3, MBNL2, BNIP3L, NEDD9, ITGAV, STAT1, ROCK2, KRT18, SLC2A3, ITGA1, VCAN, MACF1, MYH9, MAP4K3, DLC1, DUSP6, ADAM9, CDK6, ANO6, CSGALNACT2, SOX5, VCL, FAM135A, MSI2, LCOR,
FOXP1, KRT19, TNFAIP8, RASA2, ITGA6, TPM4, AGAP1, PERP, ERO1A, RNF213, TF, NFE2L1, MRTFA, AGO2, SLK, RASAL2, THOC2, EIF2AK2, PSMD2, MARCKS, SKAP2, ESYT2, AKAP13, UBXN4, TXNRD1

Decreased expression (100):
APOA2, SERPINE1, RPL37A, TPT1, IGF2, RPS29, RPS6, FN1, MT2A, APOB, RPLP1, RPL31, RPS8, GAPDH, RPS19, RPS24, RPL11, RPL35A, RPL23, HSP90B1, RPL38, RPS27A, RPS23, RPLP2, HNRNPH1,
RPL26, NDRG1, SCD, AMBP, RPS12, RPL36, RPL19, RPS13, RPS3, RPS10, RPL9, RACK1, GPC3, RBM39, PEG3, RPS14, RPS21, RBM25, A2M, PTMA, RPS25, RPL28, DDIT4, HSPA5, RPS16,
RPS27, RPL37, PTTG1IP, TMSB10, RPS11, WSB1, RPL7A, RPL34, RPL27, TRIM26, S100A9, ACSL4, RPS5, CP, FTL, RPL4, TM4SF1, GNAS, FBF1, NKD1, ISG15, RPL13A, EIF1, RPL32, RPS17,
CPE, C3, SDC4, S100P, RPL12, HLA-A, EGR1, VPS54, UGDH, HLA-B, EEF1B2, WDR45B, SLC6A14, AHSG, PABPC1, P4HB, GOLGA4, TOMM20, LUC7L3, EEF2, RPL36A, ARFGEF2, RPS15, CAMTA1, GLRX
